Organism: Homo sapiens
Source: Harmonizome dataset Tahoe Therapeutics Tahoe 100M Perturbation Atlas
Set type: drug perturbation
Association: gene-drug perturbation associations by differential expression of gene following drug perturbation
Measurement: gene expression by RNA-seq

Increased expression (100):
IGFBP3 COL6A3 TIMP3 CXCL8 COL5A1 TRIO MAP1B IMMP2L PLOD2 TGFBI DCBLD2 FN1 KYNU IL6ST ENO1 HSP90AA1 PSD3 POTEF RUNX1 GBE1 TOP2A ZC3HAV1 SERPINE2 NAV1 SETBP1
PRELID2 FER SLC7A11 NR3C1 EXOC4 FBXL7 ANLN PTPN14 LPP PTPN12 NBAS MYH9 ATXN1 ABLIM3 NAV2 ASPH VCL FLNA GLIS3 VEGFC SRRM2 NCOR2 CDH13 AHR TNS3
FNIP1 IL6 ROBO1 CRIM1 MYOF DDX60 LAMB1 TPM3 NECTIN3 ARHGAP24 FNDC3A SEPTIN11 LAMC1 HUWE1 HNRNPU NRXN3 SBF2 PDIA4 MSN F3 VPS13B DST ZSWIM6 PRKN TEAD1
PALLD CD44 CDH11 FNDC3B SEPTIN9 HDLBP ITGA2 PFKFB4 QKI EGFR SEMA3A TRIP12 HDAC9 FBN1 PCDHGA2 SEC24D MTREX NOTCH2 SMYD3 ZBTB20 ACTG1 RSRC1 HIPK2 OSMR PLCB4

Decreased expression (100):
- MT2A (metallothionein 2A)
- HLA-B (major histocompatibility complex, class I, B)
- GAPDH (glyceraldehyde-3-phosphate dehydrogenase)
- VIM (vimentin)
- TMSB10 (thymosin beta 10)
- HSPA5 (heat shock protein family A (Hsp70) member 5)
- SPARC (secreted protein acidic and cysteine rich)
- STC1 (stanniocalcin 1)
- OGA (O-GlcNAcase)
- NAMPT (nicotinamide phosphoribosyltransferase)
- EIF1 (eukaryotic translation initiation factor 1)
- SERPINE1 (serpin family E member 1)
- TPT1 (tumor protein, translationally-controlled 1)
- AKAP12 (A-kinase anchoring protein 12)
- FTL (ferritin light chain)
- RPLP1 (ribosomal protein lateral stalk subunit P1)
- B2M (beta-2-microglobulin)
- LMAN1 (lectin, mannose binding 1)
- HYCC1 (hyccin PI4KA lipid kinase complex subunit 1)
- COL1A2 (collagen type I alpha 2 chain)
- HLA-A (major histocompatibility complex, class I, A)
- ELL2 (elongation factor for RNA polymerase II 2)
- TTC3 (tetratricopeptide repeat domain 3)
- TRA2A (transformer 2 alpha homolog)
- ADM (adrenomedullin)
- H3-3B (H3.3 histone B)
- GOLGA4 (golgin A4)
- FAM13A (family with sequence similarity 13 member A)
- NDRG1 (N-myc downstream regulated 1)
- RPS6 (ribosomal protein S6)
- ITGB1 (integrin subunit beta 1)
- CYP1B1 (cytochrome P450 family 1 subfamily B member 1)
- TM4SF1 (transmembrane 4 L six family member 1)
- RPL37A (ribosomal protein L37a)
- RPL35A (ribosomal protein L35a)
- CADM1 (cell adhesion molecule 1)
- WSB1 (WD repeat and SOCS box containing 1)
- GARS1 (glycyl-tRNA synthetase 1)
- EIF2AK3 (eukaryotic translation initiation factor 2 alpha kinase 3)
- BNIP3L (BCL2 interacting protein 3 like)
- KCNMA1 (potassium calcium-activated channel subfamily M alpha 1)
- SCD (stearoyl-CoA desaturase)
- UBE2O (ubiquitin conjugating enzyme E2 O)
- IKBIP (IKBKB interacting protein)
- KMT2E (lysine methyltransferase 2E (inactive))
- RAB1A (RAB1A, member RAS oncogene family)
- RPS23 (ribosomal protein S23)
- RPS8 (ribosomal protein S8)
- LIMS1 (LIM zinc finger domain containing 1)
- UGCG (UDP-glucose ceramide glucosyltransferase)
- GCC2 (GRIP and coiled-coil domain containing 2)
- MMP14 (matrix metallopeptidase 14)
- RPL23 (ribosomal protein L23)
- RABGEF1 (RAB guanine nucleotide exchange factor 1)
- CBFA2T2 (CBFA2/RUNX1 partner transcriptional co-repressor 2)
- S100A6 (S100 calcium binding protein A6)
- ZKSCAN1 (zinc finger with KRAB and SCAN domains 1)
- GLG1 (golgi glycoprotein 1)
- ANKRD17 (ankyrin repeat domain 17)
- PRPF40A (pre-mRNA processing factor 40A)
- CLINT1 (clathrin interactor 1)
- HM13 (histocompatibility minor 13)
- SLC2A3 (solute carrier family 2 member 3)
- DDIT4 (DNA damage inducible transcript 4)
- TMEM158 (transmembrane protein 158)
- ECE1 (endothelin converting enzyme 1)
- HSP90B1 (heat shock protein 90 beta family member 1)
- USP3 (ubiquitin specific peptidase 3)
- RTN4 (reticulon 4)
- ERO1A (endoplasmic reticulum oxidoreductase 1 alpha)
- AKAP9 (A-kinase anchoring protein 9)
- TGFB1 (transforming growth factor beta 1)
- RLF (RLF zinc finger)
- UBA6 (ubiquitin like modifier activating enzyme 6)
- RRBP1 (ribosome binding protein 1)
- PDE10A (phosphodiesterase 10A)
- BRWD3 (bromodomain and WD repeat domain containing 3)
- SRP54 (signal recognition particle 54)
- POMP (proteasome maturation protein)
- CAVIN1 (caveolae associated protein 1)
- RPL31 (ribosomal protein L31)
- KAZN (kazrin, periplakin interacting protein)
- BCAR3 (BCAR3 adaptor protein, NSP family member)
- COPB1 (coat protein complex I subunit beta 1)
- PDE4D (phosphodiesterase 4D)
- RPS12 (ribosomal protein S12)
- ELF2 (E74 like ETS transcription factor 2)
- TNFRSF10B (TNF receptor superfamily member 10b)
- ANXA5 (annexin A5)
- ZC3H15 (zinc finger CCCH-type containing 15)
- HERC4 (HECT and RLD domain containing E3 ubiquitin protein ligase 4)
- LOC112694756 (uncharaterized LOC112694756)
- PIAS1 (protein inhibitor of activated STAT 1)
- HSP90AB1 (heat shock protein 90 alpha family class B member 1)
- RPLP2 (ribosomal protein lateral stalk subunit P2)
- NCOA3 (nuclear receptor coactivator 3)
- LAMB3 (laminin subunit beta 3)
- TAF15 (TATA-box binding protein associated factor 15)
- EPRS1 (glutamyl-prolyl-tRNA synthetase 1)
- TMEM165 (transmembrane protein 165)

Gene list: APTO-253_SW 1088
APTO-253 perturbation in SW 1088 cell line (Tahoe Therapeutics)
